Organism: Homo sapiens
Source: Harmonizome dataset Carcinogenome Chemical Perturbation Carcinogenicity Signatures
Set type: small molecule perturbation
Association: gene-small molecule perturbation associations by differential expression of gene following small molecule perturbation
Measurement: gene expression by L1000 assay

Increased expression (72):
- CASP2 (caspase 2)
- GNAI1 (G protein subunit alpha i1)
- MSRA (methionine sulfoxide reductase A)
- SYNGAP1 (synaptic Ras GTPase activating protein 1)
- IL1B (interleukin 1 beta)
- KIF5C (kinesin family member 5C)
- FGFR4 (fibroblast growth factor receptor 4)
- EIF2S3 (eukaryotic translation initiation factor 2 subunit gamma)
- IER3 (immediate early response 3)
- PKIG (cAMP-dependent protein kinase inhibitor gamma)
- ID2 (inhibitor of DNA binding 2)
- FHL2 (four and a half LIM domains 2)
- SSR3 (signal sequence receptor subunit 3)
- RAB13 (RAB13, member RAS oncogene family)
- CRLF1 (cytokine receptor like factor 1)
- VAPB (VAMP associated protein B and C)
- MDM4 (MDM4 regulator of p53)
- SERPINE1 (serpin family E member 1)
- PCK2 (phosphoenolpyruvate carboxykinase 2, mitochondrial)
- CENPE (centromere protein E)
- PDGFA (platelet derived growth factor subunit A)
- GNA11 (G protein subunit alpha 11)
- INSIG1 (insulin induced gene 1)
- CERK (ceramide kinase)
- PYGL (glycogen phosphorylase L)
- LGMN (legumain)
- GFPT1 (glutamine--fructose-6-phosphate transaminase 1)
- ZBED2 (zinc finger BED-type containing 2)
- AGR2 (anterior gradient 2, protein disulphide isomerase family member)
- MAP3K1 (mitogen-activated protein kinase kinase kinase 1)
- RYK (receptor like tyrosine kinase)
- SAV1 (salvador family WW domain containing protein 1)
- HNRNPL (heterogeneous nuclear ribonucleoprotein L)
- DCBLD2 (discoidin, CUB and LCCL domain containing 2)
- AKAP12 (A-kinase anchoring protein 12)
- MTA2 (metastasis associated 1 family member 2)
- UBA6 (ubiquitin like modifier activating enzyme 6)
- CALCA (calcitonin related polypeptide alpha)
- CALCB (calcitonin related polypeptide beta)
- ERO1A (endoplasmic reticulum oxidoreductase 1 alpha)
- TMEM209 (transmembrane protein 209)
- HNRNPH1 (heterogeneous nuclear ribonucleoprotein H1)
- WIF1 (Wnt inhibitory factor 1)
- CALU (calumenin)
- ST6GALNAC2 (ST6 N-acetylgalactosaminide alpha-2,6-sialyltransferase 2)
- EDEM1 (ER degradation enhancing alpha-mannosidase like protein 1)
- KCTD5 (potassium channel tetramerization domain containing 5)
- CYTH1 (cytohesin 1)
- SH3D19 (SH3 domain containing 19)
- B4GALT1 (beta-1,4-galactosyltransferase 1)
- CEPT1 (choline/ethanolamine phosphotransferase 1)
- NUTF2 (nuclear transport factor 2)
- LIPG (lipase G, endothelial type)
- HP1BP3 (heterochromatin protein 1 binding protein 3)
- VAPA (VAMP associated protein A)
- TGFBR1 (transforming growth factor beta receptor 1)
- PTPRE (protein tyrosine phosphatase receptor type E)
- TGIF1 (TGFB induced factor homeobox 1)
- DYNLT1 (dynein light chain Tctex-type 1)
- CTAGE8 (CTAGE family member 8)
- SV2A (synaptic vesicle glycoprotein 2A)
- TIMM10B (translocase of inner mitochondrial membrane 10B)
- CERS6 (ceramide synthase 6)
- ASH1L (ASH1 like histone lysine methyltransferase)
- COPG1 (coat protein complex I subunit gamma 1)
- STK32B (serine/threonine kinase 32B)
- DNAJB2 (DnaJ heat shock protein family (Hsp40) member B2)
- SLC25A13 (solute carrier family 25 member 13)
- STT3A (STT3 oligosaccharyltransferase complex catalytic subunit A)
- DPH2 (diphthamide biosynthesis 2)
- GCLM (glutamate-cysteine ligase modifier subunit)
- ATAD2 (ATPase family AAA domain containing 2)

Decreased expression (84):
DHRS7, ADH5, PSMB8, SLC25A46, KIF14, ANKRD10, ADRB2, PMM2, PRR15L, RGS2, RALGDS, ACAA1, BPHL, KDM3A, SULT1C4, OR51E2, GADD45B, FZD2, PPP2R3C, ZSCAN5A, OSR2, ATG4A, DNAJB1, ACAD8, HSPA6,
RGS20, SCTR, IFIT1, ALDH7A1, ADAT1, ZKSCAN2, RNFT1-DT, SYNE2, ADGRF5, FGD6, DDIT4, E4F1, OLFML1, ITGAX, PRKAG2, SGK1, HMOX2, TAF5, LIFR, EIF2B1, GOLM1, IGF1, TBCE, TAOK3, BBS10,
SLC16A7, ZNHIT1, PRPF31, HPGD, POP5, HOXB7, FES, MAGEA11, HSD17B11, ZNF227, TSC22D3, NFKBIA, LAMTOR2, NDUFAF7, SIGMAR1, TMLHE, TAF11, TDG, HSPA1A, PDGFRL, SIX3, POLR3B, ZNF268, TFPT, PBK,
PRODH, MEOX1, DHRS7B, BIN2, ZNF140, ARHGEF26, ZBTB24, ERBIN, WDR46

Gene list: CRCGN015_MCF10A.TP53.M_24H:P10
megestrol 99.64 um perturbation at 24 h in MCF10A.TP53.M (Carcinogenome)
